Organism: Homo sapiens
Source: Enrichr library L1000 Kinase and GPCR Perturbations
Set type: genes differentially expressed after knockdown, knockout, mutation or overexpression of the named gene
Resource: https://clue.io/

Up-regulated or higher (300):
GP5, ENTPD3, CTAGE1, DIAPH2-AS1, ANKRD34C, GLRA1, ZFP64, MRPL57, CFAP70, TEAD3, ADM2, REG1CP, ZSCAN5A, PRC1, SMR3A, PDE1C, POLR1F, DMP1, MAGIX, ZNF667, OTOF, IL9, SLC45A2, ASMT, CDT1,
FRAS1, ARGLU1, LOC100507619, ATP2B3, FBXO4, ZNF215, B3GALT1, TMEM39A, EDRF1, PDCD6, ZKSCAN4, BTN2A3P, SSUH2, SMIM2, MAGEB4, PLA2G10, GABRR2, TBC1D2, TNFRSF10D, OAZ3, AMOT, TXLNG, DNAAF5, TRIM15, RAB3GAP2,
LOC51145, GTF2A2, PAK1, DENND5A, HCRTR1, GUCY2D, CCZ1B, CEBPB, SAXO6, MYO7B, NTNG1, KDM4C, SARDH, TAS2R7, SGCD, CEP83, HBBP1, TNIP3, LRRC49, CLCC1, FASN, NSUN7, CYP2U1, LLPH, VAMP4,
MTHFD1, CENPT, RLN1, SNHG3, MGC2752, NDUFA9, ERCC4, LEPR, TNR, HMG20B, TCHH, TRAV8-3, ARFGAP1, POLR3D, USP49, OR2B6, ADAMTSL4, C2CD2L, ATP11A, RSPH14, RPS15, CHCHD3, STXBP6, ZNF702P, MIP,
CACNA1G, ELF2, KRT35, ZNF214, COL8A1, IL19, FASTKD3, ZNF197, MS4A5, SLC9A3, DBF4B, ZC3H13, SLC5A7, HDAC3, ATP8A2, TNMD, DDAH1, RCN3, UPK1A, MCHR1, ELOB, RNF185, CHRNB3, SRC, XYLB,
IFNA7, CLDN18, ZNF623, QTGAL, U2AF1, MINDY2, SMG7-AS1, HTR1E, CMKLR2, EXOC6B, EHD3, PAX3, KRT38, E2F2, TMEM238L, CSH2, RC3H2, ZNF816, SPAM1, COPG1, GRM6, BMP8B, KLF15, SNTB1, SLC17A4,
TRAIP, MED6, CFAP46, EXOG, NKAPD1, ART4, SSX7, PRDM9, NDUFAF5, SCN4A, RAB9BP1, NACA2, NOL3, DPY19L4, VIM, PSMD9, ZNF79, NDUFA13, INE1, PGAP3, RAD21L1, RIN3, SUV39H2, PVT1, ADAM18,
VAPB, MPZ, PGLYRP4, TROAP, PREX2, SPACA1, PCDH11X, PPEF2, CEP170, TRAF6, PSMA4, RAB11FIP1, WDR18, HTR1D, WT1-AS, LGALS4, NDUFC2, TAS2R9, EBLN2, CDC25C, RPL17, RREB1, FSHR, CBLC, SESN1,
INTS13, CATR1, DMBT1, EPPIN, AMBN, SNCA, ZNF234, CYLC1, HJURP, ANGEL2, ESRRB, MST1R, IFNA6, GML, HDGFL3, FAM174B, ZNF593, FUBP1, DPEP3, NLE1, LOC100272228, HGFAC, CACNB1, ZNRD2, SARS1,
TRIM10, ZCCHC4, CAMK1G, GH1, SLC9A5, HS3ST3B1, HSPA1A, FAM168A, NRDE2, OR2B2, ASB4, TNFAIP6, SLC25A16, TUBGCP5, MTNR1A, TEX41, BRF2, DCTPP1, IFNA14, RBM4B, LOC100093698, SLC18A3, QTMAN, ZNF480, RAD23A,
ANKMY1, HABP4, SLC25A30, NOP16, OR2F1, SFSWAP, KRT18, DNPEP, CDY1, OCLM, MOS, SNU13, LIMA1, INTS11, PCDHB6, PARPBP, ALG13, PLSCR2, ABT1, TIMP1, SPATA31F2P, TRPS1, POLDIP3, PLEKHA5, DNAAF1,
TRPC5, RHAG, TPD52L2, ASCL3, GMPR, FLJ11710, MYO7A, TRPM1, RFXAP, ATXN3L, ACO1, VPS11, SLTM, DENND1B, CAPN10, GPT, HCG4B, AP4E1, RPS14, CFAP74, TTC12, MTMR7, FSCN3, GFM1, SMAD6

Down-regulated or lower (300):
RCE1, CRBN, ITPKB, FGF23, USP34, CLDN4, TIE1, SLC19A4P, DBNDD1, RAB5A, WDR25, SENP6, CDK13, GOLT1B, ABHD8, ZNF804A, BACH1, CRB1, FXYD5, TOR3A, GGA3, PSMD10, PLXNA2, CREB3, PAGR1,
CALU, LHX1, SLC30A10, TRIM46, VGLL4, SLC6A2, TIMM8A, ARID4B, ULBP2, RBM26, PLEKHH3, AMIGO2, ID2B, SLC38A12, FAM120C, HIC2, ASTN1, ATF7, BPNT2, MARCO, SSX2IP, GTF3C2, PLCG1, ZNF358, LY6G6E,
MAGI2, KCNB2, GATAD1, EGFR, KRT7, RSPH6A, HPF1, HACD3, PAEP, GTF2F2, RRAGA, MTO1, GPR27, NUSAP1, NGB, GOLGA8G, IRGC, MCM3, SLC29A3, PLAAT3, DIABLO, NINJ1, PML, MEAK7, GLYR1,
AMBRA1, NPAS1, BDH2, ATF6, NONO, GORASP2, TRIM3, FBXW7, SOD3, FKBP1A, PORCN, HAPLN2, SUN1, APOE, RAD21, SRF, SERPINB5, HAND2, CARD10, CD44, MTRR, GATA3, MYO1B, SERPINE1, EFNA2,
BTC, NCOA3, CCNT1, AGFG2, TUBA1A, PXN, IFRD2, NEK1, KIAA0408, OSBPL7, GTF2I, ZNF783, SMUG1, GPR32, ARMC6, TNFSF18, DLX4, ABCC1, AP4S1, PLXNA1, SUOX, ECE1, PNPLA6, DBH, ABRAXAS2,
MAB21L1, MKRN7P, CLDN8, POMT1, RUNX1, CYB561, INTS5, KIFC1, NR1D2, BCR, CBX2, TEDAR, NTN1, SUZ12, PRKG2, TNFRSF4, EDC3, MED20, HARS2, OLR1, TIMM22, TBC1D13, GFAP, TMEM87A, KCNH6,
NECTIN1, MED8, KCNE5, AFDN, KLHL11, SCRT1, MACROH2A1, EXT2, PPP1CA, CROT, TYW2, PSD4, STARD3, TMOD3, NEUROG1, TXNIP, RERGL, IER3, HSPA13, ERI2, NPTX2, PC, GIMAP6, NPBWR2, PLIN2,
FNDC3B, VPS53, MOSPD3, SLC20A2, NPFFR1, FBXO21, NETO2, REM1, NSL1, PRDM16, ZDHHC6, TBC1D10B, CAPN2, RBM12B, BMP3, MNMIP1, CSN3, GRK1, RPS6KB1, WDR59, WLS, SH2B1, POLR2C, LOC100131825, TBK1,
EMX1, ZNF768, INTS6, CLIC1, SPTSSA, CHRNA2, DRC4, LMTK2, LILRP2, DCUN1D4, GNLY, TMEFF1, SIAH1, SAFB, GNAS, PNMA2, ST18, POLA1, ZNF142, DNAJC3, N4BP1, MAP3K13, DNAJA3, H3C3, KIF5C,
UFM1, ZC3H12A, CNTNAP2, RAP2A, RUNX2, C13ORF41, PRKAR1A, NNAT, AKAP6, IGF2R, RPGRIP1, ADORA1, LOC157562, COPA, CFAP410, TTK, RAB8B, EPHA1, TJP1, NAGLU, BRD3, KCNQ4, TSPAN12, SRGAP3, FOXN3,
GUCY1A1, PJA1, APPBP2, PYHIN1, KLK15, YIPF2, NOS1AP, FRS3, ASPHD1, P2RX2, MIS12, TRAPPC8, PRODH2, PLCL2, PRKCG, ERBB3, POPDC2, SUMO2, IBA57, ATF6B, H4C4, ECE2, GNRH2, ZCCHC10, PABPC4,
COL13A1, A1CF, TES, TMEM115, DHRS7, USP6NL, MACO1, PPARG, GDPD3, CCR10, NUCB2, CRYBA2, USP14, PRDM8, WTAP, GDF2, IP6K1, RNF34, TYRO3, APOBEC3G, PRIM1, MARK3, PHKG1, NUPR1, RALGPS1

Set: MAP3K1 knockdown 96h HCC515
